Gene list: BRD-K87737963_CYT387_MCF7_3_h_3.33_um
Species: Homo sapiens
Database: Harmonizome dataset LINCS L1000 CMAP Signatures of Differentially Expressed Genes for Small Molecules
Set type: small molecule perturbation
Association: gene-small molecule associations by differential expression of gene following small molecule perturbation
Measurement: gene expression by L1000 assay

Increased expression (60):
S100A8 S100A9 DHRS9 IFI6 FOXJ3 MGP KRT17 AKR1C2 SNHG32 CP IGF1R 1060P11.3 SLC6A8 SCYL3 ZHX2 LTF DUSP6 CEACAM6 FOSB LGALS1 SCGB1A1 SSBP2 SELENOP A2M KYNU
TMC5 CCL20 PTGS2 SELL BST2 CHN1 FPR1 MX2 AZGP1 BHLHE41 MMP7 MS4A6A CPE SERPINA3 GPATCH8 AKR1C1 MFAP2 APOE MUC16 EGR1 TFAP2A SON TUSC3 PRRC2C CXCL8
WDTC1 CFB PPP1R3C CSTA TNFAIP2 GAS1 PLAC8 SPINK2 FGFR2 LAMB3

Decreased expression (51):
- GCH1 (GTP cyclohydrolase 1)
- GADD45B (growth arrest and DNA damage inducible beta)
- HMGA2 (high mobility group AT-hook 2)
- HMGB2 (high mobility group box 2)
- ALCAM (activated leukocyte cell adhesion molecule)
- CLIC3 (CLIC family member 3)
- ZWINT (ZW10 interacting kinetochore protein)
- WASHC4 (WASH complex subunit 4)
- FDXR (ferredoxin reductase)
- RRM2 (ribonucleotide reductase regulatory subunit M2)
- STAR (steroidogenic acute regulatory protein)
- SLC25A13 (solute carrier family 25 member 13)
- MYO5C (myosin VC)
- TYMS (thymidylate synthetase)
- CHL1 (cell adhesion molecule L1 like)
- CDKN1C (cyclin dependent kinase inhibitor 1C)
- CXCL14 (C-X-C motif chemokine ligand 14)
- NNMT (nicotinamide N-methyltransferase)
- TLE1 (TLE family member 1, transcriptional corepressor)
- TESC (tescalcin)
- ADRB2 (adrenoceptor beta 2)
- F2RL1 (F2R like trypsin receptor 1)
- GALNT3 (polypeptide N-acetylgalactosaminyltransferase 3)
- TAGLN (transgelin)
- MFAP5 (microfibril associated protein 5)
- CA12 (carbonic anhydrase 12)
- HS3ST1 (heparan sulfate-glucosamine 3-sulfotransferase 1)
- LBR (lamin B receptor)
- GREB1 (growth regulating estrogen receptor binding 1)
- JPT1 (Jupiter microtubule associated homolog 1)
- HPGD (15-hydroxyprostaglandin dehydrogenase)
- ARPP19 (cAMP regulated phosphoprotein 19)
- PSMB8 (proteasome 20S subunit beta 8)
- LLGL2 (LLGL scribble cell polarity complex component 2)
- NUSAP1 (nucleolar and spindle associated protein 1)
- HOPX (HOP homeobox)
- CST1 (cystatin SN)
- NUP85 (nucleoporin 85)
- TNS3 (tensin 3)
- MAN1A1 (mannosidase alpha class 1A member 1)
- ABCA8 (ATP binding cassette subfamily A member 8)
- COBLL1 (cordon-bleu WH2 repeat protein like 1)
- CYTL1 (cytokine like 1)
- SPP1 (secreted phosphoprotein 1)
- CELF2 (CUGBP Elav-like family member 2)
- CCNF (cyclin F)
- GATM (glycine amidinotransferase)
- LY6D (lymphocyte antigen 6 family member D)
- TGIF1 (TGFB induced factor homeobox 1)
- NRCAM (neuronal cell adhesion molecule)
- TACC1 (transforming acidic coiled-coil containing protein 1)
